Gene list: PHF6
Organism: Homo sapiens
Source: Harmonizome dataset CM4AI KOLF21J CRISPRi Gene Perturbation Atlas
Set type: gene perturbation
Association: gene-gene perturbation associations by differential expression of gene A following perturbation of gene B
Measurement: gene expression by RNA-seq
PHD finger protein 6. This gene is a member of the plant homeodomain (PHD)-like finger (PHF) family. It encodes a protein with two PHD-type zinc finger domains, indicating a potential role in transcriptional regulation, that localizes to the nucleolus. Mutations affecting the coding region of this gene or the splicing of the transcript have been associated with Borjeson-Forssman-Lehmann syndrome (BFLS), a disorder characterized by mental retardation, epilepsy, hypogonadism, hypometabolism, obesity, swelling of subcutaneous tissue of the face, narrow palpebral fissures, and large ears. Alternate splicing results in multiple transcript variants, encoding different isoforms. [provided by RefSeq, Jun 2010] (NCBI Entrez Gene Database, 84295)

Increased expression (210):
PCDHB7, REN, TCAF2, BIRC7, TNFRSF9, TDRD6, LCN10, CLEC5A, MEIKIN, RPE65, TLX2, ADH1A, DGAT2L6, HES7, C4A, NCF1, LMO1, BMP8B, C6orf58, HSD3B2, COPZ2, S100A2, SPAG6, KRTAP5-7, PLA2G10,
BTBD19, MRGPRX2, OR14A2, CEACAM21, MMP10, SLC22A7, ABCA6, RPH3A, COL15A1, MUC22, AVP, JCHAIN, VCX, ETV7, SIGLEC5, CSNK2A3, PADI1, LOC107986837, SPATA22, F5, ABCA8, GATA6, PRDM6, LTB, GDF9,
DDTL, OR1C1, NEURL2, ERVW-1, CIMAP1B, ZNF593OS, STPG3, CCDC187, CCDC198, SMIM38, PHF24, EIF2S3B, PLB1, GLI1, NR1H4, SLC6A4, CARD16, MS4A4A, SLC26A4, PI16, SLC16A11, PRICKLE4, PDE6A, AGTR1, TMEM212,
CCR3, PGC, NHLRC4, IL5, VSX2, PTPRC, PCDHA3, RAB41, TRIM15, PTPN7, GML, IL1A, RGCC, GRIN3B, ENDOU, SVOP, UTS2B, NEK6, GOLGA8N, IL9R, CYBB, NTN5, SYNGR4, SEMG1, RSAD2,
CALHM1, FAM177B, OAZ2, KLF2, CPA2, DRD2, C2CD4A, AGXT2, ARR3, CST9, VWA3A, OPRK1, NTSR2, IP6K3, KCNA2, RNF224, CYP2C19, KCNJ15, DDI1, LRRN4, EOMES, RHAG, CD80, PIK3R6, SLC51B,
DMRTC1, DEFB134, PXT1, CEACAM19, TAGAP, WDFY4, CTSO, ACKR3, PIK3C2G, ORM1, MAGEA9B, PLA2G2A, MTRFR, MATN2, TRIM11, MOG, SPATA45, KLHL42, CEP70, PDLIM1, PSMD14, NHP2, STK39, AGRN, HEATR1,
SP8, C6orf132, THAP7, MUC16, UCP3, MED29, ETV1, OS9, LINS1, MYF6, TBC1D28, ARL13A, PTGES2, PHF19, ZNF263, ADSS2, PSD3, TCAIM, ABCA5, ZFAT, PBLD, MIEF1, CACYBP, GRM5, RINL,
DHRS2, CCDC137, DPPA4, EXOSC5, AGAP1, PODXL, CUL4B, IRGQ, RTF1, ZNF510, ACSF3, SLC16A12, CDK6, SERINC5, PTGER3, TIE1, CFAP54, STK31, CFAP144, POM121L2, VSIG10L, ALKBH8, DNAJC13, PRSS3, TPP2,
SAP130, ATP5MF, CMTM6, HERC2, ARG2, DNMT3B, ERLEC1, HPN, MTMR12, RAB11FIP4

Decreased expression (102):
- YAP1 (Yes1 associated transcriptional regulator)
- PADI2 (peptidyl arginine deiminase 2)
- BRWD1 (bromodomain and WD repeat domain containing 1)
- SPDYE10 (speedy/RINGO cell cycle regulator family member E10)
- PLP2 (proteolipid protein 2)
- AKR1C3 (aldo-keto reductase family 1 member C3)
- MARCHF9 (membrane associated ring-CH-type finger 9)
- PNMA1 (PNMA family member 1)
- ODC1 (ornithine decarboxylase 1)
- KHDC3L (KH domain containing 3 like, subcortical maternal complex member)
- AKAP14 (A-kinase anchoring protein 14)
- SLC22A14 (solute carrier family 22 member 14)
- C1orf146 (chromosome 1 open reading frame 146)
- ARHGEF25 (Rho guanine nucleotide exchange factor 25)
- HIGD1B (HIG1 hypoxia inducible domain family member 1B)
- FXYD2 (FXYD domain containing ion transport regulator 2)
- LKAAEAR1 (LKAAEAR motif containing 1)
- FGF21 (fibroblast growth factor 21)
- GPT (glutamic--pyruvic transaminase)
- SOX7 (SRY-box transcription factor 7)
- ZNF469 (zinc finger protein 469)
- GAD2 (glutamate decarboxylase 2)
- C1QL2 (complement C1q like 2)
- ZFP3 (ZFP3 zinc finger protein)
- SAMD15 (sterile alpha motif domain containing 15)
- SLC23A1 (solute carrier family 23 member 1)
- GTF2A1L (general transcription factor IIA subunit 1 like)
- IGF1 (insulin like growth factor 1)
- TPPP2 (tubulin polymerization promoting protein family member 2)
- OTOF (otoferlin)
- LAMP3 (lysosome associated membrane protein 3)
- FLRT3 (fibronectin leucine rich transmembrane protein 3)
- HGF (hepatocyte growth factor)
- TTC22 (tetratricopeptide repeat domain 22)
- OTOA (otoancorin)
- LIPH (lipase H)
- C1orf141 (chromosome 1 open reading frame 141)
- GPX2 (glutathione peroxidase 2)
- SMTNL1 (smoothelin like 1)
- KLHL6 (kelch like family member 6)
- SYNM (synemin)
- MT1X (metallothionein 1X)
- RAB40B (RAB40B, member RAS oncogene family)
- HAPLN1 (hyaluronan and proteoglycan link protein 1)
- MAP3K6 (mitogen-activated protein kinase kinase kinase 6)
- DAP (death associated protein)
- MGST2 (microsomal glutathione S-transferase 2)
- FBRS (fibrosin)
- LIMK1 (LIM domain kinase 1)
- SEPTIN6 (septin 6)
- ZNF165 (zinc finger protein 165)
- PSMA3 (proteasome 20S subunit alpha 3)
- ARL11 (ARF like GTPase 11)
- NDUFB10 (NADH:ubiquinone oxidoreductase subunit B10)
- ERMAP (erythroblast membrane associated protein (Scianna blood group))
- CIAO3 (cytosolic iron-sulfur assembly component 3)
- LRWD1 (leucine rich repeats and WD repeat domain containing 1)
- LEFTY1 (left-right determination factor 1)
- CD101 (CD101 molecule)
- SVOPL (SVOP like)
- NDUFB5 (NADH:ubiquinone oxidoreductase subunit B5)
- EIF2B2 (eukaryotic translation initiation factor 2B subunit beta)
- WRAP53 (WD repeat containing antisense to TP53)
- EP400 (E1A binding protein p400)
- EEF1B2 (eukaryotic translation elongation factor 1 beta 2)
- MINDY3 (MINDY lysine 48 deubiquitinase 3)
- DPH5 (diphthamide biosynthesis 5)
- ZNF837 (zinc finger protein 837)
- ANPEP (alanyl aminopeptidase, membrane)
- DACT3 (dishevelled binding antagonist of beta catenin 3)
- TMEM106C (transmembrane protein 106C)
- CD55 (CD55 molecule (Cromer blood group))
- NUP37 (nucleoporin 37)
- BOK (BCL2 family apoptosis regulator BOK)
- CCL26 (C-C motif chemokine ligand 26)
- ANKRD12 (ankyrin repeat domain 12)
- PGAM1 (phosphoglycerate mutase 1)
- H3-3B (H3.3 histone B)
- H2BC11 (H2B clustered histone 11)
- MRPL17 (mitochondrial ribosomal protein L17)
- SNRNP40 (small nuclear ribonucleoprotein U5 subunit 40)
- ZNF502 (zinc finger protein 502)
- PHF6 (PHD finger protein 6)
- NETO2 (neuropilin and tolloid like 2)
- MAP1A (microtubule associated protein 1A)
- SACK1A (scaffolding CK1 anchoring protein A)
- NLRP7 (NLR family pyrin domain containing 7)
- SCART1 (scavenger receptor family member expressed on T cells 1)
- CD47 (CD47 molecule)
- PREPL (prolyl endopeptidase like)
- RPRD2 (regulation of nuclear pre-mRNA domain containing 2)
- RPS15A (ribosomal protein S15a)
- THSD7B (thrombospondin type 1 domain containing 7B)
- NAA38 (N-alpha-acetyltransferase 38, NatC auxiliary subunit)
- MAN2B2 (mannosidase alpha class 2B member 2)
- SULT1C4 (sulfotransferase family 1C member 4)
- DDX51 (DEAD-box helicase 51)
- WDR47 (WD repeat domain 47)
- NDUFAF4 (NADH:ubiquinone oxidoreductase complex assembly factor 4)
- WDR43 (WD repeat domain 43)
- SPAG17 (sperm associated antigen 17)
- GRIA4 (glutamate ionotropic receptor AMPA type subunit 4)
